Gene list: Choice Single-End Versus Non-Stranded GSE97471 1
Species: Homo sapiens
Database: Enrichr library RNAseq Automatic GEO Signatures Human
Study: GSE97471
Set type: genes differentially expressed between conditions of a GEO RNA-seq study

Up-regulated or higher (250):
ZNF609, HSPD1, SLC45A4, ATE1OSP, DAPP1, INIP, GON4L, CIP2A, BRF2, TBCEL, ZNF75A, DHX8, RNF146, FILIP1L, BACH1, PLIN4, RFWD3, RSF1, CENPF, ARID4B, BRCA1, RSRC2, USP8, PPID, USP37,
SLF1, LRIF1, ZNF217, ZNF670, RAB11FIP1, ZNF433, FNDC3B, CCDC126, RYBP, POLD3, TMEM169, TOPBP1, HMGB2, MRPS31P5, BRCA2, PNRC1, HSD17B7P2, CLK1, TLK2, CILK1, KLHL28, ZNF367, DORIP1, RP11-302B13.5, IVNS1ABP,
FAM13A, LMO4, PALB2, EPHB3, FAM76B, KLHL12, EXO1, RAD54B, RNF214, PARD6B, POLA2, E2F3, RCOR1, HSPBAP1, ZNF625-ZNF20, RALBP1, EP300, TUT7, ZCCHC7, RP11-1415C14.3, DNA2, ZYG11B, ZRANB1, RAD51AP1, HNRNPDL,
NF1, EIF2AK3, CCDC183, ZNF627, DNMT1, TSSK3, ZNF397, ADAT1, RTTN, ZNF229, TTBK2, ZSCAN20, DHX32, KIAA1614, HAUS6, DCUN1D3, EPC2, E2F8, ZBTB5, KMT2A, AC069282.6, TENT4B, AHSA1, CDKN1B, NSD1,
SREK1, ZNF791, CCDC77, CCDC150, DTL, NOCT, KAT14, BAZ1B, SIMC1, ZFHX2, ZSCAN29, DNAJC27, ZUP1, WDR47, NR4A2, SYT1, KDM6A, ZNF44, TBC1D4, CRYBG3, ZNF618, LRTM3, ZNF137P, CHRNA3, NPAT,
AP003419.11, ZFY, MYNN, RABGGTB, TUBD1, HSPA13, HSPH1, RCOR2, KIF24, PIK3R4, APBA1, WDR31, RBMXL1, CCDC14, INTS2, HDX, ZNF700, KIF27, ZFP2, MEGF9, WSB1, XBP1, CEP97, SNIP1, CWC22,
JMY, PUM1, BAZ1A, FBXO38, ORC2, CREBRF, CDKN2AIP, CTB-50E14.5, CEP85, TRIM25, CCDC117, NLGN3, AZIN1, PRLR, SIN3A, RP11-385D13.1, ZSCAN23, NCOA7, DENND5B, STON1, ARHGAP11B, FXR1, TATDN2P2, FREY1, OSGIN2,
ASH1L, ZBTB41, TP53BP2, CASP8AP2, CCNE1, ZNF763, E2F2, PSPH, SIRT1, INTS7, IPMK, CAPN3, GOLGB1, ANKRD33B, RB1CC1, ZNF317, RP11-108O10.8, NAA16, GSTCD, BP-21201H5.1, RBM33, PLEKHF2, SPECC1L, TRIO, MCM10,
ATXN7, ZBTB43, CHORDC1, PPP1R15B, ZC2HC1C, CEP135, SPECC1, DCLRE1A, BUB1B, OFD1, XRCC2, LMBRD2, TNF, FAM193A, ERI2, ZNF182, MKS1, ZNF311, SLC25A36, PER2, WDR27, RP11-574K11.31, CGAS, CNOT8, FBXO33,
RMI1, TMEM108, KMT2E, DUSP2, RSPH10B, FAM135A, KIF18A, GPCPD1, HSP90AA1, SLC22A15, PRDM1, XPO1, ZNF441, TNKS2, CDC6, LGALS9B, CCNL1, ZNF563, RBM22P2, RP11-187C18.3, RBAK, AKAP10, EZH2, PRIMPOL, BLNK

Down-regulated or lower (250):
ABHD17A, AC005363.9, AC241377.1, AL049829.1, AL513122.1, ANKRD13D, ANXA11, ANXA6, APRT, ARL6IP1, ATP13A2, ATP5MC3, ATP5MG, ATP5MK, ATP5PF, ATP6V0A1, ATP6V0E1, ATP6V1F, BBLN, BCR, BLOC1S4, BRICD5, BTF3, C10orf95, C19orf53,
C2orf76, C6orf120, CARD19, CATSPER1, CCDC106, CD14, CD68, CD82, CD99, CDC123, CDC42, CDK2AP1, CEP20, CERS2, CFAP36, CH17-258A22.4, CHCHD2, CHPF2, CNBP, COX20, CSF1, CYP1A1, DAD1, DAZAP2, DDI2,
DECR2, DEPP1, DHRS7, DMAC1, DNAJC15, DNAJC4, DPH7, DPP7, DUS3L, ECH1, EEF1A2, EEF1E1-BLOC1S5, EFCAB14, EIF2A, EIF3G, EIF4E3, EMP3, ERCC1, EXOSC4, F2R, FAAP100, FADD, FBXO3, FBXO9, FBXW5,
FHOD1, FOXF2, FUCA1, GNAI2, GSTO1, H3-3A, HIVEP1, HPCAL1, HPS6, HSPG2, HYOU1, IBA57, IER5L, IFI35, INO80B, ISCU, ITM2B, IZUMO4, JMJD8, KLF13, KRTCAP2, KTI12, LAMTOR1, LFNG, LIPA,
LPCAT1, LRRC4, LRRC73, LSM2, LUC7L, MAFA, MAPK11, MAT2A, MCUR1, MEI1, MFHAS1, MGLL, MICOS10-NBL1, MMP9, MPV17, MRPL3, MRPL34, MSTO1, MT-CO1, MT-CO3, MTCO1P12, MTURN, MYADM, MYC, MYG1,
NDUFA1, NDUFA11, NDUFA12, NDUFB4, NDUFB7, NDUFS8, NHLRC1, NIFK, NME2, NOP10, NPL, NPTX1, NUTF2, NXT1, OAF, OXA1L, P2RY11, PADI3, PARD6A, PCGF1, PDCD2L, PDK2, PDLIM3, PEAR1, PHF23,
PLPP1, PNMA3, PNPO, POFUT4, POLD4, POLE3, POLR1C, POLR2G, PPAN, PPIA, PPIF, PRCP, PRELID2, PRXL2C, PTPMT1, RABAC1, RAC1P2, RARA, RASL11B, RBM14, RHOF, RHOQ, RIC3, RIOX1, RNASEK-C17orf49,
RNF149, RNF220, RP11-134F2.8, RP11-159D12.5, RP11-475I24.9, RPF2, RPL36A, RPS26, RSAD2, RTL10, RTN3, SEC61B, SELENOT, SETD6, SGK1, SLC25A6, SLC35D2, SLC39A4, SLC61A1, SMIM26, SMIM30, SMURF2, SNRPE, SNRPF, SRM,
SRP9, STAC2, STMP1, STN1, SUB1, SYNJ2, TAF10, TBCB, TGFB1, TIGD5, TIMM10B, TIMM17B, TM2D1, TMCO1, TMEM167A, TMEM201, TMEM219, TMEM223, TMEM35B, TMEM69, TNFSF12, TOB2, TOMM5, TOMM6, TOMM7,
TRAM1, TRIAP1, TRIR, TRNAU1AP, TSPAN3, TSPAN7, TUBGCP6, UBE2L3, UQCC5, UQCC6, UQCR10, UROD, VKORC1, WARS1, WBP1, WIPI1, WNT10A, WRNIP1, ZCRB1, ZNF296, ZNF48, ZNF526, ZNF574, ZNF786, ZNRD2
